CPC014 VCAP 24H-BRD-K31841256-10.0
Homo sapiens, Enrichr library LINCS L1000 Chem Pert

Set type: genes differentially expressed after treatment with a drug or compound
Resource: https://clue.io/

Up-regulated or higher (19):
ACTB, ACTL7A, ACVR1B, AKT1, ANGPT2, AOX1, ATP5MJ, ATP6V1A, CAPRIN1, CDKN2D, CEP97, DOCK9, HHLA1, LAMA2, NCK2, NPR2, RB1, SKIC2, USP7

Down-regulated or lower (13):
ATRX DENR CHCHD7 KCNK1 ATP2C1 CD84 AGK CCHCR1 NOTCH1 LOC644450 ARG2 GPR161 GMDS
